Set: LJP005 MCF10A 3H-AS-601245-10
Species: Homo sapiens
Database: Enrichr library LINCS L1000 Chem Pert
Set type: genes differentially expressed after treatment with a drug or compound
Resource: https://clue.io/

Up-regulated or higher (45):
- ACAP1 (ArfGAP with coiled-coil, ankyrin repeat and PH domains 1)
- ANK3 (ankyrin 3)
- ANXA4 (annexin A4)
- ATP6V0E2 (ATPase H+ transporting V0 subunit e2)
- CCL20 (C-C motif chemokine ligand 20)
- CDH6 (cadherin 6)
- CEBPA (CCAAT enhancer binding protein alpha)
- CHMP4A (charged multivesicular body protein 4A)
- DDX17 (DEAD-box helicase 17)
- DLG1 (discs large MAGUK scaffold protein 1)
- DNM1 (dynamin 1)
- ERBB4 (erb-b2 receptor tyrosine kinase 4)
- FBN2 (fibrillin 2)
- FCGRT (Fc gamma receptor and transporter)
- FOLR1 (folate receptor alpha)
- FYB1 (FYN binding protein 1)
- GPC3 (glypican 3)
- GPRC5B (G protein-coupled receptor class C group 5 member B)
- GPX3 (glutathione peroxidase 3)
- H2AZ2 (H2A.Z variant histone 2)
- ITM2A (integral membrane protein 2A)
- ITPR3 (inositol 1,4,5-trisphosphate receptor type 3)
- KIT (KIT proto-oncogene, receptor tyrosine kinase)
- LAMC1 (laminin subunit gamma 1)
- LAPTM4B (lysosomal protein transmembrane 4 beta)
- MLLT11 (MLLT11 transcription factor 7 cofactor)
- NMU (neuromedin U)
- NTS (neurotensin)
- PAWR (pro-apoptotic WT1 regulator)
- PAX8 (paired box 8)
- PGAP6 (post-GPI attachment to proteins 6)
- PLBD1 (phospholipase B domain containing 1)
- PLCB4 (phospholipase C beta 4)
- PLD3 (phospholipase D family member 3)
- PROM1 (prominin 1)
- QPRT (quinolinate phosphoribosyltransferase)
- RBP1 (retinol binding protein 1)
- SDC2 (syndecan 2)
- SELENOP (selenoprotein P)
- SLC11A2 (solute carrier family 11 member 2)
- STUB1 (STIP1 homology and U-box containing protein 1)
- STXBP1 (syntaxin binding protein 1)
- TMEM45A (transmembrane protein 45A)
- UCHL1 (ubiquitin C-terminal hydrolase L1)
- XIST (X inactive specific transcript)

Down-regulated or lower (62):
- TMEM70 (transmembrane protein 70)
- DUSP6 (dual specificity phosphatase 6)
- PFKFB3 (6-phosphofructo-2-kinase/fructose-2,6-biphosphatase 3)
- PDGFA (platelet derived growth factor subunit A)
- SAP30 (Sin3A associated protein 30)
- PTGER4 (prostaglandin E receptor 4)
- XBP1 (X-box binding protein 1)
- CEBPB (CCAAT enhancer binding protein beta)
- FOSL1 (FOS like 1, AP-1 transcription factor subunit)
- NCK1 (NCK adaptor protein 1)
- DNAJB1 (DnaJ heat shock protein family (Hsp40) member B1)
- CDC42EP3 (CDC42 effector protein 3)
- RBM34 (RNA binding motif protein 34)
- PHLDA1 (pleckstrin homology like domain family A member 1)
- THBS1 (thrombospondin 1)
- FHL2 (four and a half LIM domains 2)
- KRT15 (keratin 15)
- MYC (MYC proto-oncogene, bHLH transcription factor)
- CCNF (cyclin F)
- GSPT2 (G1 to S phase transition 2)
- ZFP36L2 (ZFP36 like 2 zinc finger CCCH-type)
- CNOT4 (CCR4-NOT transcription complex subunit 4)
- TFAP2C (transcription factor AP-2 gamma)
- HSPH1 (heat shock protein family H (Hsp110) member 1)
- KLF10 (KLF transcription factor 10)
- CDC42EP4 (CDC42 effector protein 4)
- MID1IP1 (MID1 interacting protein 1)
- SYBU (syntabulin)
- SERPINE1 (serpin family E member 1)
- NOP56 (NOP56 ribonucleoprotein)
- EIF5 (eukaryotic translation initiation factor 5)
- TGIF1 (TGFB induced factor homeobox 1)
- SNAI2 (snail family transcriptional repressor 2)
- IFI27 (interferon alpha inducible protein 27)
- TIPARP (TCDD inducible poly(ADP-ribose) polymerase)
- ADIRF (adipogenesis regulatory factor)
- JMJD6 (jumonji domain containing 6, arginine demethylase and lysine hydroxylase)
- NET1 (neuroepithelial cell transforming 1)
- RPP38 (ribonuclease P/MRP subunit p38)
- ZFAND5 (zinc finger AN1-type containing 5)
- SUV39H1 (SUV39H1 histone lysine methyltransferase)
- IER5 (immediate early response 5)
- DDIT4 (DNA damage inducible transcript 4)
- WEE1 (WEE1 G2 checkpoint kinase)
- MCL1 (MCL1 apoptosis regulator, BCL2 family member)
- NRIP1 (nuclear receptor interacting protein 1)
- RRS1 (regulator of ribosome synthesis 1)
- TFF1 (trefoil factor 1)
- ENPP2 (ectonucleotide pyrophosphatase/phosphodiesterase 2)
- GADD45B (growth arrest and DNA damage inducible beta)
- TIMP1 (TIMP metallopeptidase inhibitor 1)
- CDKN1B (cyclin dependent kinase inhibitor 1B)
- C1orf116 (chromosome 1 open reading frame 116)
- DUSP5 (dual specificity phosphatase 5)
- CCND1 (cyclin D1)
- BAZ1A (bromodomain adjacent to zinc finger domain 1A)
- NFKBIA (NFKB inhibitor alpha)
- NUP62 (nucleoporin 62)
- FAS (Fas cell surface death receptor)
- MAFF (MAF bZIP transcription factor F)
- IRS2 (insulin receptor substrate 2)
- ALDH1A3 (aldehyde dehydrogenase 1 family member A3)
